A549 G007-LK 1ΜM 24H
Homo sapiens, Enrichr library Sciplex Drug Perturbation Signatures 2025

Set type: genes differentially expressed after treatment with a drug or compound
Resource: https://jaspar.elixir.no/

Up-regulated or higher (500):
TOM1L2, P4HB, POTEF, RPL4, ATP13A3, MAP7, MBOAT7, TMED7, DST, CCDC92, AFG1L, RPL15, PRKAA1, SHLD2, SMAD3, ITGA2, DDX19A, LIN52, CPT1A, CLASRP, FBXO17, MECP2, MCM8, SSNA1, RORA,
LMAN2, KRT18, SOS2, PPP6R3, ATP6V1E2, MAP3K15, WDR7, RBM33, GABRA5, COMMD1, ACTR3, PLEKHA6, PCNX2, COX4I1, CDCA2, CDK5RAP1, PGGT1B, CPPED1, MINK1, DERA, PTPN4, RAD9A, VTI1A, EPHX1, RAD52,
MCMBP, TRERF1, PRKCI, SAMD8, GOT2, GNAQ, SIK3, HNF1A, RFWD3, TSR1, SLC29A1, KMT2D, PRKD1, HSPG2, MZT2B, RRP7A, ECH1, BAX, USP48, HSP90B1, RPS29, GNPDA1, MARK4, ARMC2, VCP,
PITPNM3, MEGF8, MTHFR, LDAH, SLTM, FLNA, EXOC4, NUP205, SPOP, CANX, GHITM, RPLP2, INSR, VPS45, UBE2V2, SH3D19, SELENOW, PARN, DIS3L2, RTN3, NBEAL1, ARPC4-TTLL3, SMIM44, GLB1, NCOA6,
RB1, GPATCH2, GGH, NME1, PDIA6, RAI1, AKR1C2, SLMAP, NRP1, CALU, DHX57, CHCHD3, HDAC8, LGALS1, TPM2, RBL1, GRN, PRAG1, RSPRY1, ERLEC1, NUP62, RBM14-RBM4, L3HYPDH, NF1, ECE1,
PHACTR4, PTPN14, FRAS1, CDIN1, RNF43, P3H2, PSMF1, ST3GAL5, RPLP0, MPG, SSH2, TXNL1, FRK, TTC17, TIMP1, RBM47, VPS72, MFN2, KRT8, DLG1, MGST3, CLDN2, CREB3L2, EIF4B, FBXO28,
RHOBTB1, YAF2, KIRREL1, PDZD8, BLM, LRRFIP1, MAP1B, RNPEP, TFRC, UBE2G1, SLC2A1, PRDX1, UBE2E1, HMGXB3, PKM, CYP24A1, RNGTT, ZNF609, GPS1, SLC22A23, SMYD3, NUCB1, CEP164, S100A13, ZNF302,
VCL, VPS8, CEACAM6, NBPF15, USP28, CLASP1, GPHN, GMDS, GOLGB1, HSCB, AGAP1, TBCD, PYGB, PRKRA, ANXA1, MAP3K5, EMC4, VPS13C, CEP152, CA12, CARD8, MYL6, UBR2, SERBP1, DEPDC5,
GOLM1, QTMAN, PLEKHA7, CHD6, ANXA4, ARSL, HUWE1, TMBIM6, ARSD, PLD5, RPS23, MCM4, MYH9, PDCD6, IL17RA, ABHD2, CLASP2, UBAP1, CTNNA3, RPL35, GTF2A2, R3HDM2, ABTB3, SLC6A6, WDR36,
GATAD2A, S100A4, IQSEC2, KIF13A, GSK3B, DDX56, PRKCSH, SRSF10, UQCRQ, NRDE2, INTS1, MAGI2, EHMT1, EMSY, COL5A2, PSMD5, PIK3CB, LONP2, KIAA1549, DSCAM, PUS7, FNBP1L, ITPRID2, TUBGCP2, AREG,
ATRAID, PBX1, KIF21A, MUSK, CDC37, RHBDD2, RBM15, MTHFD1, PRKAG1, DKK1, SEC31A, SCYL1, GSTP1, SNX24, ECPAS, AXL, GCLC, MAPKAP1, SP3, SNF8, PDE4B, PMS1, NR6A1, PCDH9, RPS3,
TAF15, NIPSNAP1, FKBP4, NHERF2, DSCAML1, EBF1, RPS6KA3, CELF1, FEZ2, TET1, BCAS1, PERP, DCAKD, PRKCA, KDM2A, ANAPC10, DYNC2H1, PCSK5, LRBA, DAZAP1, UBE3C, YWHAZ, TGM2, KRT7, PTMS,
HSF1, DHX34, PRKAR2A, S100A6, SIGMAR1, NBEA, STK32B, RPS4X, NSD3, PPP1R10, BLTP2, FTL, GSR, UBL4A, ATP9A, ZFP36L1, PPP3CA, SOAT1, PAWR, MPHOSPH6, RPL37A, GALNT10, RPS6KC1, ACACA, PRKAG2,
CARM1, HSPB1, PLD3, SRPK2, PLXNB2, GNB1, TUBB, DHCR7, AGO2, GTF3C2, IP6K2, MAP3K1, CDKAL1, GIT2, TBK1, FLOT1, SEC24D, EPS15L1, ARID1A, CLMN, TSPAN14, CLSTN1, IGF1R, EYA4, MRPL19,
SNX14, TSC22D1, TXN2, RPS5, TCEA1, TAOK1, DNM3, MAP2K1, SSR4, SBF2, SLC12A2, AKR1B1, SQLE, THSD4, DCBLD2, CTSD, MAP4K5, SCN9A, EPB41L4A, PRKD2, NTRK3, ARID4B, NARS2, RNF168, ABLIM1,
ITGA1, RASSF7, JMJD1C, ZNHIT6, COG8, NUP107, GLIS3, KRCC1, RPL14, CCT2, DNM1, PTPRJ, LETMD1, CAPNS1, RPS19, HS6ST1, NOC2L, KIF24, MBTPS1, SSR1, ARL8B, CHEK2, EMC7, ARHGAP11B, PRELID2,
FKBP10, LCLAT1, CSNK2A2, IGFBP4, ZMYND8, MARK3, PFKP, UBA1, CLIP1, SPG7, NAP1L1, EEF1B2, ANKRD13C, ERBB2, ALDH1A1, TMEM184A, RASAL2, SDC1, ACTN4, LRP11, CPSF2, RPS25, AP3B1, EPAS1, CCND3,
CLU, SLC35B4, SERINC3, XXYLT1, PKP4, TIMM50, HSP90AB1, TMSB10, FAT1, ANXA2, POLE2, TRAF5, GPC1, RPL10A, CAPZB, SSB, PRPF40A, EIF4G2, SCD, GAPDH, MBD5, HNRNPLL, ARHGAP35, NAA25, ZNFX1,
NIN, CENPM, HDAC4, STK35, ZDHHC7, CAND1, RARB, TNFRSF1A, CALR, MRTFA, PIGK, SCFD1, ARGLU1, GPHRA, NBAS, AREL1, KRT81, USP14, RDX, CALM1, KDELR1, ARID2, FCHO2, TSC1, MRTFB,
ANP32E, TRIM33, TUBD1, ATP2A2, NR3C1, AK1, SNRPB, PLPBP, S100A10, GPC6, MAP3K9, AGFG1, CD151, ZNF644, VAV3, TP63, MYO19, DNA2, WDR45B, GRK5, MEIS2, DHX15, TM4SF4, NCKAP5, RNPS1

Down-regulated or lower (500):
AAGAB, AAK1, AARS1, ABCC3, ABCF1, ABI1, ABL2, ACAP2, ACBD3, ACER3, ACSL4, ACTR2, AFDN, AGR2, AHNAK, AKAP13, AKR1C3, ALG8, ANAPC5, ANAPC7, ANKFY1, ANKH, ANKIB1, ANKRD27, ANKRD44,
AOPEP, AP2B1, ARHGAP26, ARHGAP32, ARHGAP5, ARHGEF12, ARHGEF3, ARID1B, ARL15, ASAP1, ASH1L, ATAD2B, ATE1, ATM, ATOSA, ATP1A4, AVL9, B4GALT5, BABAM2, BAIAP2L1, BAZ1B, BCAS3, BCL9L, BFAR, BICD1,
BMPR1A, BMPR1B, BNIP2, BRAF, BTBD7, CACNA1D, CADM1, CADPS2, CALD1, CAMK1D, CAMKMT, CAMSAP2, CAPZA2, CASK, CAVIN1, CBX5, CCDC14, CCDC57, CCNI, CCNT1, CCT6A, CDC42BPA, CDC42SE2, CEP112, CERS6,
CHKA, CIP2A, CLIP2, CMIP, CNNM1, CNOT2, CNTN1, COG4, COL4A4, COL4A6, COP1, COPA, COX8A, CP, CPEB2, CREB1, CRK, CSDE1, CTTN, CYB5B, CYSTM1, DAND5, DAPK1, DCDC2, DCLK2,
DDX3X, DDX46, DDX52, DENND1A, DGKD, DGKG, DGKH, DIAPH1, DIP2B, DMAC2L, DNAAF9, DNAJC2, DNAJC5, DOCK10, DOCK5, DOCK9, DPYD, DTX2, DUSP4, DYRK1A, ECI1, EEIG1, EFNA5, EFR3A, EGLN1,
EHBP1, EIF3B, EIF3E, EIF3H, EIF4G3, EPB41L1, EPC1, EPN2, EPS8, ERBB3, ERC1, ERC2, EVA1C, EWSR1, EXOC6B, EZR, FAF2, FAM107B, FAM133B, FAM168A, FAM222B, FANCC, FBXL2, FBXL20, FCGBP,
FDPS, FGD6, FGFR1, FHIT, FILIP1, FMNL2, FN1, FNDC3A, FNDC3B, FOCAD, FOSL1, FOXK2, FOXN2, FOXP1, FTH1, FUT8, GALNT11, GAREM1, GDI2, GFOD2, GLYR1, GNA12, GNAS, GNE, GNL3L,
GOLPH3, GPCPD1, GPR107, GPRIN3, GRAMD1B, HECTD4, HECW1, HERC4, HIBCH, HIF1A, HIP1, HIPK2, HLCS, HMGCS1, HNRNPD, HNRNPU, HNRNPUL1, HORMAD1, IARS2, ICE2, IDS, IGF2BP2, INPP4B, INTS10, IPO9,
IQGAP1, IRS2, ITCH, ITGB1BP1, ITGB4, JAK1, KDM5B, KHSRP, KIAA1671, KIAA1958, KIF13B, KIF3A, KIFC3, KLF5, KLHL5, KMT2A, KNOP1, KPNB1, KTN1, LDHB, LGALS12, LHFPL2, LMAN1, LMTK2, LPGAT1,
LPP, LRMDA, LRP6, LRPPRC, LRRFIP2, LTBP3, LYN, MACROD2, MAP4K3, MAP4K4, MAPK10, MBTD1, MBTPS2, MCCC2, MCU, MDM2, MED13, MED13L, MED15, MEGF9, MEIS3, METAP2, MKI67, MKLN1, MLLT10,
MLLT3, MLPH, MPP3, MPRIP, MRE11, MSH3, MSI2, MTCH2, MTUS1, MUC5AC, MUC5B, MYO18A, MYO1D, MYO1E, MYO5A, MYO9A, NAB1, NAP1L4, NCAPG2, NCOR2, NEDD4, NEDD9, NEK9, NFATC2IP, NFE2L2,
NFIA, NOL9, NOVA1, NPAS2, NPM1, NR4A1, NRG1, NT5DC1, OLA1, OSBP2, OSGIN2, PABPC1, PALS1, PAPPA, PAPSS2, PAQR5, PARD3, PARD3B, PARP4, PCDHB16, PCM1, PCYOX1, PDE10A, PDE3A, PDE4D,
PDE7B, PDK4, PDLIM5, PDS5A, PHACTR2, PHF21A, PHGDH, PHYKPL, PICALM, PIGL, PIK3C2A, PIR, PLCB1, PLCB4, PLEKHA1, PLEKHA5, PLEKHH2, PLPP1, PM20D1, POGZ, POLR1A, PPARG, PPCDC, PPP1R21, PPP1R9A,
PROSER3, PRPF3, PSD3, PSMD1, PTBP3, PTGES2, PTGR1, PTPRF, PTPRG, PTTG1IP, QSER1, RAB10, RAB18, RAB1A, RAB2A, RAB6A, RABGAP1, RALGPS2, RANBP10, RANBP17, RAPH1, RASSF8, RB1CC1, RBBP8, RBFOX2,
RBM39, RBM5, RBM6, RBPMS, RCOR1, REEP3, RERE, RFX3, RFX7, RHOC, RHOT1, RIC8B, RIOK3, RNASE1, RNF13, RNF213, RPL13A, RPL19, RPL39, RPL8, RPS14, RPS2, RPS6, RPS8, RPS9,
RRAS2, SAE1, SCAF11, SCRN1, SEC22A, SEC63, SEMA3C, SERINC5, SERPINA2, SETD5, SETD7, SFXN5, SINHCAF, SIPA1L3, SLA2, SLC20A2, SLC2A3, SLC38A2, SLC49A4, SLC4A7, SLC7A6, SLC9A7, SMC1A, SMIM14, SPAG9,
SPATS2, SPIDR, SPRED2, SQSTM1, SREBF1, SREBF2, SRP72, SRPK1, SRRM2, SRSF4, ST3GAL3, ST6GAL2, STAT3, STK38L, STRN3, STT3B, SVIL, TACC2, TAF1B, TANC1, TANC2, TASOR2, TBC1D15, TBC1D16, TBC1D32,
TBC1D8, TBL1X, TCF12, TCF7L2, TEAD1, TESC, TET3, TGFBI, TGFBR2, TGIF1, THOC2, THRAP3, THRB, TLK1, TMCC1, TMEM120B, TMEM131, TMEM65, TMOD3, TNFRSF10B, TNKS2, TNPO1, TNRC18, TNRC6A, TNRC6B,
TOB1, TOP1, TOP2B, TP53BP1, TPM4, TPR, TRAPPC8, TRIM56, TRPC4AP, TRPM7, TUFM, TXNRD1, TYW1, UBE2H, UBE2K, UBE2L3, UBN2, UBR5, UBTF, UEVLD, UNK, USP3, USP32, USP33, USP36,
USP53, USP7, VKORC1, VPS54, VRK2, WWC1, WWOX, WWTR1, XIAP, XPO1, XPR1, XRN2, YWHAQ, ZBTB20, ZC3HAV1, ZCCHC7, ZER1, ZFP64, ZFR, ZMYM2, ZNF496, ZNF518A, ZNF638, ZSWIM6, ZSWIM7
